GSE142210 9 V 1 PANOBINOSTAT HUMAN (part 2 of 2)
Homo sapiens, Enrichr library RummaGEO DrugPerturbations 2025

Study: GSE142210
Set type: genes differentially expressed after treatment with a drug or compound
Resource: https://rummageo.com/

Down-regulated or lower, continued:
DHX35, TUBB, NFKBIA, ARHGAP31, E2F7, IL32, CFAP97, PSMB6, TFG, EIF5AL1, ELP6, SPIN4, EOGT, COLEC12, BRD8, CDC27, SRGN, ASPM, KDELR2, WDR36, PHF2, NECTIN3, CEP135, SERTAD4, BCAS2,
GSAP, TLR4, MED24, CCND1, RCN1, MTHFD2L, IRF1, ARPC3, TMEM117, BAG2, CNTNAP3, DERL2, FASTKD2, RBM7, DCK, PER2, SPART, TMEM209, SMYD5, DIO2, TALDO1, MOV10, CDK4, ALG1, ARSD,
LANCL2, VAMP5, SLC15A3, GLMN, DARS2, LAMB1, L3MBTL2, MRPL15, PARP8, CD58, WDR13, RRN3, PHF5A, DELE1, DNAJC5, LIMS1, MED10, E2F3, MRPL41, CFLAR, MORF4L1, RFTN1, TRIM5, PTPRN2, PANX1,
TMED7-TICAM2, LTAP1, POGLUT3, AVEN, LRRC41, MYOF, MANBAL, TK2, ATP5ME, PREX2, CAPRIN1, TIMM17B, RHNO1, SNRPG, APOBEC3B, PLEKHJ1, TOR1A, RPL22, TOR1AIP1, XAF1, NDUFA9, ZCCHC10, ZNF738, CUL1, GEMIN4,
NAGPA, GINS1, TTC17, GLB1, ALG5, AKAP6, RCCD1, PEF1, TMPRSS4, HLA-DRB1, DDX5, NDUFB9, RBM5, NLRX1, BEX3, ETNK1, TM9SF4, IVNS1ABP, DTYMK, ZNF384, GNG2, MTHFD1, EPC1, NIT2, ZNF714,
MPDU1, NSD1, MRPS11, MRPS30, FBLIM1, NR2C2AP, G0S2, ATXN10, TGIF1, CEP41, TIAL1, XIAP, KIRREL1, SMPD4, TSSC4, DEPDC1, GPAT3, NMI, TOR3A, SEPTIN8, ZFP91, SGO1, ACTR3, MX2, ZNF689,
PSMD7, APCDD1L, PYGO1, ACKR3, WDR6, TAF1D, PCBP2, CRTC3, ADAMTS12, STOML2, PDE5A, TMEM254, RAD51D, TYRO3, UROD, MATR3, RIGI, PHF11, C1orf216, TMEM51, PSRC1, SIL1, FIS1, PLEKHO1, NRBP1,
KIF11, CNOT9, ING5, UBA5, MTHFD1L, ZCCHC3, SRSF1, AKAP8, ATAD3B, MIS18BP1, LIN9, SELENOH, APOL6, SMNDC1, ST20-MTHFS, HMGN2, BEND3, MAN2A1, ZIC2, TMEM80, ACTN1, CTDSP1, ERAL1, KITLG, POPDC3,
SP140L, LYPD1, GTF2H1, HNRNPD, PPA2, F3, IRAK1, ENOX2, TYMS, RAB34, HMGXB4, COMMD4, LTBR, LIF, TSTD2, PLK4, HMG20A, RHOBTB1, P4HTM, ANTXR1, SLC25A38, ZPR1, DPP3, RAB27A, APOL3,
UTP20, TAOK1, CDKN1B, ZNF267, ALCAM, ZNF24, RPL26L1, ALDH3B1, DUS2, HNMT, SETMAR, RLIM, HNRNPL, GALNT15, CBFB, PHTF1, MIS18A, HSD17B11, MYPN, BUB3, SLC14A1, KCNN4, TRIM22, PA2G4, N4BP2,
TGFB1I1, TAF2, PRPF38B, COX10, PPP1R8, PSMA1, MRPL3, PHF19, PFN1, SNRPC, SRP9, NDUFAF6, MOV10L1, KCNE4, INTS3, ERAP1, PCLAF, ZNF33B, ATRAID, TSR1, QTRT2, TIMM10, KLHL42, EIF4G2, TEF,
TMEM223, PLAU, SMARCD1, RBM22, ZFR, IFI16, FASN, SLC16A6, DDX17, ELF4, IFRD2, RAN, ORMDL1, POLE3, PARP12, RNF103-CHMP3, CCDC59, LRFN4, UBXN8, BDH1, TMEM128, GTPBP4, STMN1, P3H2, RNF138,
RPIA, AK5, ABCE1, UQCC5, TRAF3, DEDD, GINS3, TXNRD2, SNAPC5, GPX7, CSNK1D, PRPF38A, FSAF1, PHF23, TMED5, CRYBG1, CCNI, NRP1, UBE2L3, EXOSC10, CCT6A, LSM6, GTSE1, NUSAP1, YJU2,
SYPL1, STT3A, MRPS35, SMARCAD1, RELB, ERAP2, CHST15, SMAD1, CENPK, NMT1, TCF12, KIF4A, SIRPA, CSDE1, CMPK2, NDUFA6, IRF2BPL, WNT5B, ZFX, TEX264, PHTF2, GRWD1, TM9SF1, EPSTI1, EIF2S2,
ARMC6, SRSF4, PTPN18, GDNF, PCF11, ZDHHC6, CERS2, PSMB2, TRAF5, SENP6, BRD9, ARNT2, TMEM222, TMEM138, NOP16, DDRGK1, ZNF827, ADCY8, CTPS2, SEMA4C, RARB, SMARCE1, GLIPR1, UBE3A, MASP1,
PBLD, IL10RB, MAD2L1, TMEM39A, SH3GLB1, S100A11, NCSTN, RRM1, KIF18B, SZRD1, KAT2A, ARPC4-TTLL3, RPS27, SFXN1, LBR, CPEB2, DUSP6, RNASEH1, KIF23, MIER1, SRSF7, DGLUCY, SHPRH, BTN3A3, SREK1,
SCCPDH, FBXO30, SRSF10, TFPI, ANP32B, ECPAS, DLX1, NAV3, CTSC, CD276, COPZ2, GCNT2, CD47, SMG9, DNAJB14, ZBTB1, RPN1, P2RX6, ITGB5, SPAG5, P3H3, COG7, IFIH1, NSUN4, HLA-DRA,
UBE2J1, ITGA8, UBAP2L, EIF2D, MACROH2A1, ARFGAP2, C11orf58, SDF4, DPH2, SERF1B, RPF2, TRIM8, DDX6, USP21, TOP1MT, KPNB1, TMPO, CNRIP1, EIF4A1, SMIM10L1, MCRS1, TPBG, MTX3, MDFIC, EPDR1,
TBXAS1, OSTC, DRAM2, NYAP2, NEXN, CLIC1, RAD54L, GPX8, TMEM167A, PKNOX1, PIP4K2B, SMAD3, ERI2, PCDHB16, PNRC2, KLF10, DEPDC1B, LRRC17, PLEKHA6, NNT, ZNF655, RPS29, PAIP1, HGSNAT, ATOH8,
ZBTB38, GNG11, ANAPC13, EPC2, FOXD1, PRNP, TMEM234, ADPGK, HACL2, SENP1, CARD16, PTPN12, PCBP1, IQCJ-SCHIP1, TRMT13, UNKL, AJUBA, FANCL, ENG, C11orf68, GAR1, TACR1, SNRPE, NUP50, SLC25A26,
XPO1, PDGFD, BFAR, EFEMP2, PON2, TOMM7, OLFML2B, PSMA3, CTDNEP1, ATP11C, MCM8, MSANTD3, CHD1L, MLC1, ZC3HAV1, REEP3, HINT1, TUBGCP3, CMTM3, SNRPB2, TMEM43, DTL, TNS2, ZNF618, CIP2A,
EFS, IL6, ST7L, KIF14, TLK2, DOCK10, NTN4, HLA-DRB3, MYLK, AKT1S1, PLP2, RBMX, COMMD10, METTL1, FAM111B, C8orf58, ACTR2, E2F1, FZD2, HNRNPH1, IFITM3, HNRNPR, SLC35B1, SLC39A11, MTA3,
DKC1, ATF6B, NCAPH2, RIPOR3, SH3KBP1, XRCC4, KAT7, LAMB4, LGALS9, GBP2, BOD1, RPL37, MOB1A, NUDT15, GTF3C2, HNRNPK, LRRN2, TFAP4, CCN4, B2M, DYNC1LI1, PTPRG, ANP32E, TGFBR2, RBL1,
RAB30, CTPS1, PGAP2, DUT, PTPMT1, TEAD4, SNX5, LSM5, DNAH5, ATAD5, MMP1, PIGC, NUP155, AIMP1, HNRNPA3, ALG8, NUP107, USP5, NDUFB4, RPL17-C18orf32, RFWD3, POLD3, POLE2, ALPK2, SPIN2B,
SLC43A3, DNAJA1, ATL1, BTF3L4, LRRC8D, HDDC2, PPCS, KLHDC7A, CYB561A3, PKMYT1, RBMS3, FUCA2, EDIL3, ZXDB, TCF7L2, CTSZ, ZEB2, ELP5, BRCA1, MARVELD1, ZNF521, SF3B3, COA6, LPAR6, CUEDC1,
WBP11, TMED1, MTA2, INO80D, SRSF11, CYP27A1, CYB561D2, HEXA, RCHY1, OAS1, IKBKE, BUB1B, PPP4R3B, MCOLN3, HSD3B7, TFPT, ZNF469, TFDP1, ZEB1, LRR1, NAT10, HNRNPF, IAH1, KBTBD2, ITM2C,
CAV1, CISD2, CD44, SLC25A24, NOL11, SP100, IL12RB1, C1QTNF6, ALG3, TTK, LMO7, POLR3D, S100A6, GULP1, MRPS7, DRC8, DNAJC22, GNPAT, CKAP2, CYB561D1, GOSR1, NCKAP1, APOBEC3C, SLC7A11, EWSR1,
CCDC50, EPHB2, SLC10A3, ABRACL, SASS6, RABL3, HMGA2, TMEM87A, RXYLT1, GLMP, CDK15, TMEM64, UNK, SEC14L2, ATAD1, PSMD14, FBXO7, SPC25, ASXL1, STC2, UBP1, TBX2, DHX33, YIPF6, OAS2,
CDK5RAP2, RTP4, LMNB1, NLGN4Y, CHRM2, NEDD4, GBE1, YWHAH, ZBTB2, TRA2B, FZD6, RCC1, B3GLCT, FBXO5, LAMTOR1, RCC2, UGDH, TMED10, SRSF8, WDR77, TMEM101, POGK, LSM7, PPIH, HNRNPH3,
ANAPC15, ACSL5, MCRIP1, DHRS3, TMX3, PARP4, DDOST, PSMB10, EXOSC8, TOPBP1, PDCL3, C5orf15, NINJ1, TMEM258, TMEM18, SLC19A1, MRPL20, GYPC, ANKRD44, HOXC8, GPR39, ZNF93, LYPD6B, CYP4V2, CXXC5,
SDHD, SEPTIN7, SMARCB1, DTX3, LTV1, VPS72, OCIAD1, PUM3, NME6, HNRNPDL, HUNK, VBP1, FLT3LG, NR1H2, TLK1, HDAC9, ADH5, RCE1, TEN1, SLC38A6, ZNF726, USP36, TAF9B, QRSL1, PSME3IP1,
LYN, RAB32, CWC15, BNIP1, GBP1, LYPLA1, ILF3, ENTPD6, ARHGAP42, CPSF7, MZT1, RAP2C, MRPL23, TTC27, PAQR7, MRPS15, WARS2, HIGD2A, CASP7, CLEC1B, SRSF5, CNDP2, SEMA3A, CLN3, IFI44L,
YTHDF2, MMADHC, CHTOP, RPS13, DNAJB12, NRAS, IFI35, NGDN, PLK1, MTMR2, TENT2, GFER, APOBEC3G, RBM4B, NRP2, PCNA, RBM39, RAB13, CEP43, SH3TC2, PARP14, PYM1, B4GALT3, TXNDC5, ECT2,
SMARCA1, USP24, EMC1, SLC5A6, BANF1, STRN4, SCRN1, PLPP5, COLGALT1, TSEN15, MTMR1, BMAL2, SIRT5, DSE, ALKBH3, CASD1, DHX15, KIF20A, FAM111A, SPRED1, AVL9, FBXW4, AFG1L, TMEM35B, TNFAIP8L2-SCNM1,
YARS2, NUP205, PI15, PGAP4, UQCC1, PTPRJ, SCARA3, HMGB2, PALB2, MAP3K20, EARS2, TSKU, FBXL3, IFI44, FOSL1, CHEK1, DDR2, SNX12, PCDH18, SNTB1, LRP8, EMG1, AXL, ANGEL2, NUPR1,
CSE1L, DPM3, HLA-DPA1, UBIAD1, STK32B, AGPAT3, PPID, DNLZ, IL1R1, DLGAP5, DAZAP2, DDX59, COPZ1, AKR1B15, USF1, TANGO6, ANO6, NUFIP2, CRTAP, RFC3, SLC37A2, DUSP12, ZDHHC5, TNS3, SFXN4,
C2CD2, BTBD6, ANP32A, BIRC2, NME4, SPDL1, SLC71A2, PMM2, TRIB3, RPL27, SPCS2, CDCA8, PIR, SHISAL1, NPM1, TMX1, ACVRL1, DHFR, SRRT, TRAF3IP2, TMEM14C, DEK, IFIT5, NDUFS2, KDELR1,
KIFC1, SUV39H1, MELK, BST2, ZNF675, RDH10, LARP7, CBX3, TRAF1, PFAS, MLKL, PCDHB14, TOMM40, ZNF644, RCBTB2, GNB4, ARSJ, SMAD4, MRTO4, SPINDOC, PSMG2, USP9Y, POLA2, SNRPA, SHCBP1,
SLC47A2, HEATR1, SYNCRIP, BCAT1, NFU1, PPP2R1A, SCMH1, ABCC2, GPR183, VPS35L, PCGF5, HNRNPAB, LHFPL6, NDUFA1, FMC1-LUC7L2, SERPINB8, PPIB, MANEA, RAD51AP1, CCDC12, FGF13, HMGB1, POLR3C, QTGAL, DDX11,
HAX1, ITGA4, NR2F1, EIF2B5, CPQ, DERA, UBA2, YWHAE, UFC1, TRPM2, FAM20C, CSF1, TMBIM1, EMP1, DECR1, SLC36A4, VEGFC, TRMT2B, SEC14L3, EVA1A, MYC, ANXA8L1, TARS1, DRC9, PBDC1,
LMAN2, SNRPB, DNA2, IL15RA, ZBED5, IFITM10, B3GNT9, ABHD17C, ADI1, MCMBP, CARD6, SLC71A1, LNPEP, RAB5IF, TMEM52B, TLCD3A, HLA-F, ANGPT1, BHLHE40, TTF2, MOB4, RARRES1, STK11IP, ACOT2, GSTZ1,
AKR1B10, SUCLG2, SLC35G2, MTIF2, CREBZF, ABHD16A, BIRC3, RCC1L, METTL4, DCTD, TRMT6, CNPY3, DNAJC11, CIAO2A, POLDIP3, RAI1, PNN, MSN, LEPROT, HDGF, B4GALT2, LARS1, NOB1, POLR1H, ARHGEF39,
FDPS, PSMG4, CENPA, NDUFS3, KIF22, CBR3, CLMP, FAIM, ABCC3, PXDC1, NSMAF, PHLPP2, UGP2, ZBTB20, RFT1, SUMO2, PI4KB, PGGT1B, CDC25A, PLOD2, ZNF362, YAF2, IL27RA, BID, DEGS1,
CDCA4, VCAM1, IFIT3, COA7, EIF3D, PDIA6, NRSN2, CADM1, H2AZ1, CENPN, IFNGR2, SPRYD4, TPX2, PPWD1, UBE2C, RASSF1, TUSC1, SLC35D1, TYW3, TAPBPL, MRPL58, NF1, SMYD2, USP13, ARF6,
TRIP6, TCF25, CKAP2L, TNFAIP2, NUF2, SRC, NEIL3, CLCF1, ZNF148, GSTO1, PCBD1, SMIM3, BUB1, FLII, JADE2, PIGW, PIGB, ZNF207, CTDSPL2, HDGFL3, RNF6, TRPC3, UTP4, SLC25A13, MCCC2,
SNRPD2, ASPSCR1, ZNF430, PDGFRB, RPL6, PGAP3, RPP40, LHX8, POFUT2, COL5A2, SSR2, EVI2A, FAM217B, DBF4, VPS52, MSL1, CMAS, TEAD2, NT5C, CDC45, MCM3, SF3A3, UNG, DGKH, MRPL9,
RAB27B, IGF2BP3, PQBP1, SMAD7, COMMD7, SUMF1, SMOX, SNX7, TIA1, SET, GPD2, SPPL2A, FUS, PLPP4, TPM1, BARD1, GORAB, ORAI3, SLC39A8, ZNF395, PSMB5, CENPL, CNBP, CARD8, SEPHS1,
MCM6, HLA-C, B9D2, ECM1, YRDC, ZNF736, CENPM, UTRN, ARL5A, TAF5L, PPP1R11, IL7, POMK, ELAPOR1, SLC35C1, MOGAT1, CCNE2, SMIM15, NDC80, GBP4, PES1, TIMM21, MAIP1, ZC3H7B, C1RL,
ERMAP, ADCY7, SSRP1, MCM5, NDUFAF8, BTN3A2, AUP1, AGPAT2, CCNB2, IPO4, PAK1IP1, APIP, AREG, BDKRB2, KAT5, RPS23, U2AF1, CTSL, CASP1, PITX2, IDH3B, PISD, GPRC5C, MEX3C, UBE2D3,
LSM8, CZIB, HSPA9, AP1S1, FIRRM, JOSD1, STAMBPL1, MANEAL, ZNF100, UCK2, DENND1B, FANCI, RGMB, SLF2, UNC50, DNAJC7, CHORDC1, ZGRF1, PRC1, CPPED1, NCAPH, ERGIC3, ADAM9, MARCKS, UXT,
BORA, NEK6, HNRNPA2B1, BCL2L1, BTN3A1, ARHGAP11A, GTF3C6, TOMM22, URB2, CDC42SE1, ZC3H11A, USP1, RNF7, DRAM1, PPIF, TSPAN17, INTS14, DONSON, SLC38A1, FDX2, STAG2, NUP37, NUP35, EVI2B, CDCA3,
TMEM39B, ZNF254, KCTD15, DENND2B, PSMB8, REXO5, CXCL10, NRG1, MYO19, PTDSS1, SLC39A7, PATZ1, FBXL17, TXNDC15, UBE2E1, CCT3, PFN2, ZC3HC1, SSBP1, NFKBIE, SSU72, CCNA2, SFPQ, ATP5MC2, PTGFR,
ANTXR2, CAMSAP2, MCPH1, NPAS3, ANKLE2, FAM171A1, CDK1, HSPE1, GTF2IRD2B, VRK2, CDH11, TMEM109, NOD1, VPS54, RAMAC, PSMA7, DDX39B, STXBP3, PITX1, GLT8D1, STK36, GABPB1, CD164, HOXC11, ADAMTS5,
UQCC2, EPHA4, TIMM44, AMPD3, LPXN, ANGPTL2, QKI, PLXNA2, SHISA5, NNMT, ALG14, TUBB6, TVP23B, TM9SF3, SYDE1, VIRMA, SLC7A6, ROBO3, DDX60, DHRSX, TMED3, WDR74, FEN1, MRM1, METTL17,
SYCP2, NUCKS1, HMMR, NSUN5, MBNL3, ATP5PB, NEK7, FHIP2A, RPL27A, TRIP12, E2F8, INPP4B, COPRS, TMLHE, IMP4, BIRC5, BRCA2, ELOVL1, MTBP, SHISA3, TMEM147, ZNF85, PUS1, CLIP4, HACD1,
CIART, SDC2, NARS1, ATL3, RAB2A, AURKB, TMEM250, MGST2, PCDHB2, CCDC149, CCNB1, IRX1, GABPA, SLC39A1, DPH5, COQ9, CHRAC1, SERPINH1, GTPBP6, LRP12, RFLNB, NEMP1, SLC25A6, DDX39A, NFKB1,
MYLK4, ALG12, MLLT11, ABL2, ZNF532, TBL1XR1, COL1A2, SMC4, PARVB, CKAP4, DNAJC9, CTNNB1, RIN2, FAM216A, POLE4, KCMF1, GIMAP2, SLC16A9, BRIP1, DMAC1, MRPL35, MRPS21, REEP5, URGCP, NCAPG,
TDP1, DNAJC2, SYNC, LZTS2, ST3GAL4, PIGO, OVCA2, TOMM6, LOX, NDC1, SLCO2B1, SLC30A6, ABCB10, HIPK3, C8orf82, DPF2, PEX14, CLDN12, VPS36, TRIP13, TNFRSF12A, MRPL24, COA4, RASGRP3, TRMU,
ATF5, STAT6, FJX1, WDR1, FKBP9, PTPN2, MIX23, MTO1, KIF15, APH1A, RBMS1, BTN2A1, NIP7, SCML1, SPNS1, TACO1, SLC7A1, PYROXD2, CHCHD5, ADGRE5, CKLF, PHETA2, HSD17B2, CLN6, TLR3,
NELFCD, TMCO4, PLAAT4, ANLN, EPHX1, ELFN2, FBXO4, CYB561, LMO4, METTL21A, PIGU, PDHX, PARVA, SEC61A1, AEN, RAD21, UQCR10, C1S, CDCA7, AIM2, MAP3K6, DYNLL1, NDUFB2, TMEM9B, PTPRA,
XBP1, SLC25A15, KNSTRN, BCLAF1, SCAF8, TLNRD1, TMBIM6, SKA1, C4orf46, RBX1, U2AF2, OXCT1, TNPO1, CCDC22, ZNF43, CCNL1, ETF1, ZNF486, WDR43, DCUN1D4, TMEM263, FHL2, TP53I3, USP18, CENPO,
CTBP2, MMP14, OTUB1, METTL18, AGO2, HJURP, RABEP2, TMED7, HIPK2, VIT, JPH2, ITPA, SMURF2, RPL22L1, NME1-NME2, PTBP2, SKIL, CHTF8, EPHA2, ANKRD28, F2RL2, MEPCE, TMEM87B, AP4S1, VPS25,
ZNF680, CARNMT1, IL7R, FNDC3A, CD63, ARSL, TMX4, STAP2, NOL12, IL34, TARBP2, RBM3, E2F4, DTX3L, NR1D2, CDC25B, ADRA1D, SRSF6, LPAR1, SPRY4, CASP4, BCL2L2-PABPN1, SYNDIG1, UFL1, ZNF830,
VSIG10, DIS3L, SP3, SLC20A1, GSTK1, KRTCAP2, RBPMS, NIPSNAP3A, SLC9B2, SLC61A1, MPPED2, TRUB1, ATP2C1, CDH6, ASTE1, TP53, PPAN-P2RY11, TET2, MRPS16, HOXD10, AURKA, EBPL, HNRNPUL1, PARP2, DHX37,
C1QBP, PER3, ADORA2B, SFXN5, KIF2C, OSMR, TMEM208, SETDB1, HDAC7, APP, TNFRSF11B, CMPK1, KANK1, ZWINT, PAN3, PRKAR1B, TOP2A, APEX1, MBNL1, LRRK1, KIFC3, RPN2, TIMCC, RACGAP1, TAX1BP3,
MRPL54, SRSF2, SREK1IP1, NPTX1, PPRC1, MCTS1, STEAP1, NREP, PARP9, UQCRFS1, IL13RA1, UHRF1, URM1, LEF1, COX7C, SLC35H1, GOLT1B, GPNMB, EZH2, CSTF3, APOL1, PCLO, TMX2, TMEM106B, MGST1,
KIF18A, ABCG2, LSM11, ATF4, SMARCC1, SUPT16H, NUDT21, RALY, TRIM21, SURF4, TMEM62, STING1, TAF1, DDX56, SDC1, CENPQ, ZNF92, AK4, ZBED1, CDCA5, HMGN3, CCNT2, TTC9C, HLA-B, RBBP8,
RHBDD3, NCR3LG1, IDH3G, ZNF76, GPC6, COMT
